Organism: Homo sapiens
Source: Harmonizome dataset CMAP Signatures of Differentially Expressed Genes for Small Molecules
Set type: small molecule perturbation
Association: gene-small molecule associations by differential expression of gene following small molecule perturbation
Measurement: gene expression by microarray

Increased expression (100):
PF4, VPS13D, NPC1, CCL20, PDIA4, PI4K2A, PRKACG, KLF3, SUGP1, CXCL2, PCK2, SIGLEC8, MORN1, DYM, TRIM29, PPP1R15A, INSIG1, CCPG1, C6orf47, KRT16, IFI6, NUPR1, IGFALS, ATF3, KLF7,
CTNS, NEK3, CHAC1, SCN11A, CORO2A, PMEL, KMT5A, ZNF358, HOXC11, GRM1, CXCL3, TTC9, ZFP30, PEX26, RGS4, H4C5, MYRF, CLEC11A, KIR2DL1, MINK1, RPS4Y1, TMEM50B, SLC7A1, CYB5R2, ARHGAP35,
CTH, LDLR, SQSTM1, DDIT4, PTCH1, ASH1L, PCYT2, THBS3, DNAJB9, SLC1A4, IL33R, TRIB3, SCUBE3, SLC4A4, WIPI1, RRAGD, SULT1A2, CLEC2B, TLN2, CSF2, CSF1, HERPUD1, TM4SF1, ZNF74, BLZF1,
SLC7A11, AGR2, IL6, KLHL36, ING4, SDF2L1, ERMAP, ICAM1, HSPA6, MRPL41, KRT17, IGFBP5, DDIT3, FBN2, HSPA5, MIIP, TFAP2A, XDH, DUSP5, RGS5, EXD3, UBQLN4, MED28, IHH, STC2

Decreased expression (98):
- ABT1 (activator of basal transcription 1)
- MBD5 (methyl-CpG binding domain protein 5)
- PRAME (PRAME nuclear receptor transcriptional regulator)
- TACC3 (transforming acidic coiled-coil containing protein 3)
- NUP42 (nucleoporin 42)
- CD70 (CD70 molecule)
- WDR46 (WD repeat domain 46)
- BDNF (brain derived neurotrophic factor)
- SLC39A7 (solute carrier family 39 member 7)
- PITPNM1 (phosphatidylinositol transfer protein membrane associated 1)
- CDC7 (cell division cycle 7)
- SCN9A (sodium voltage-gated channel alpha subunit 9)
- DCUN1D2 (defective in cullin neddylation 1 domain containing 2)
- KATNIP (katanin interacting protein)
- KNOP1 (lysine rich nucleolar protein 1)
- RGL1 (ral guanine nucleotide dissociation stimulator like 1)
- APOLD1 (apolipoprotein L domain containing 1)
- KIAA0586 (KIAA0586)
- IRS1 (insulin receptor substrate 1)
- FAN1 (FANCD2 and FANCI associated nuclease 1)
- KIF20B (kinesin family member 20B)
- FIRRM (FIGNL1 interacting regulator of recombination and mitosis)
- SHROOM2 (shroom family member 2)
- SLC37A1 (solute carrier family 37 member 1)
- DOLK (dolichol kinase)
- ZNF107 (zinc finger protein 107)
- BRIP1 (BRCA1 interacting DNA helicase 1)
- MOB3B (MOB kinase activator 3B)
- SNX10 (sorting nexin 10)
- GLMN (glomulin)
- OAS3 (2'-5'-oligoadenylate synthetase 3)
- SLC1A3 (solute carrier family 1 member 3)
- PTPN9 (protein tyrosine phosphatase non-receptor type 9)
- ZNF85 (zinc finger protein 85)
- P3H4 (prolyl 3-hydroxylase family member 4 (inactive))
- WARS2 (tryptophanyl tRNA synthetase 2, mitochondrial)
- B3GNT3 (UDP-GlcNAc:betaGal beta-1,3-N-acetylglucosaminyltransferase 3)
- NDRG4 (NDRG family member 4)
- BRIX1 (biogenesis of ribosomes BRX1)
- EXOSC9 (exosome component 9)
- GMIP (GEM interacting protein)
- HPS6 (HPS6 biogenesis of lysosomal organelles complex 2 subunit 3)
- NDC80 (NDC80 kinetochore complex component)
- CAMK1 (calcium/calmodulin dependent protein kinase I)
- HSPA2 (heat shock protein family A (Hsp70) member 2)
- TMCC2 (transmembrane and coiled-coil domain family 2)
- CHRNA5 (cholinergic receptor nicotinic alpha 5 subunit)
- MPP3 (MAGUK p55 scaffold protein 3)
- TGFB3 (transforming growth factor beta 3)
- HOMER1 (homer scaffold protein 1)
- NAT1 (N-acetyltransferase 1)
- ASPM (assembly factor for spindle microtubules)
- MAP3K14 (mitogen-activated protein kinase kinase kinase 14)
- MAPK3 (mitogen-activated protein kinase 3)
- PDK1 (pyruvate dehydrogenase kinase 1)
- MAGEF1 (MAGE family member F1)
- HIRA (histone cell cycle regulator)
- NEIL3 (nei like DNA glycosylase 3)
- PIM2 (Pim-2 proto-oncogene, serine/threonine kinase)
- DCLRE1A (DNA cross-link repair 1A)
- KIF13B (kinesin family member 13B)
- CRNKL1 (crooked neck pre-mRNA splicing factor 1)
- CIAO3 (cytosolic iron-sulfur assembly component 3)
- PRICKLE3 (prickle planar cell polarity protein 3)
- DHX57 (DExH-box helicase 57)
- ABLIM1 (actin binding LIM protein 1)
- ZNF189 (zinc finger protein 189)
- TBL1XR1 (TBL1X/Y related 1)
- ZNF177 (zinc finger protein 177)
- DNA2 (DNA replication helicase/nuclease 2)
- KIFC1 (kinesin family member C1)
- KIF20A (kinesin family member 20A)
- ZKSCAN3 (zinc finger with KRAB and SCAN domains 3)
- FAM111A (FAM111 trypsin like peptidase A)
- SYNPO (synaptopodin)
- DIXDC1 (DIX domain containing 1)
- RFWD3 (ring finger and WD repeat domain 3)
- AXIN1 (axin 1)
- HJURP (Holliday junction recognition protein)
- NUDT11 (nudix hydrolase 11)
- KCNS3 (potassium voltage-gated channel modifier subfamily S member 3)
- HIKESHI (heat shock protein nuclear import factor hikeshi)
- XAB2 (XPA binding protein 2)
- DTWD1 (DTW motif tRNA-uridine aminocarboxypropyltransferase 1)
- ZNF175 (zinc finger protein 175)
- ZNF239 (zinc finger protein 239)
- SMAGP (small cell adhesion glycoprotein)
- KIF23 (kinesin family member 23)
- GEMIN4 (gem nuclear organelle associated protein 4)
- TIGAR (TP53 induced glycolysis regulatory phosphatase)
- PGCKA1 (PDCD10 and GCKIII kinases associated 1)
- TRMT1L (tRNA methyltransferase 1L)
- LPAR6 (lysophosphatidic acid receptor 6)
- ADGRF1 (adhesion G protein-coupled receptor F1)
- GPATCH2 (G-patch domain containing 2)
- DDX31 (DEAD-box helicase 31)
- ZNF394 (zinc finger protein 394)
- PALS2 (protein associated with LIN7 2, MAGUK p55 family member)

Gene set: astemizole-2049
